Gene list: CPC010 HT29 6H-BRD-K53932786-10.0
Species: Homo sapiens
Database: Enrichr library LINCS L1000 Chem Pert
Set type: genes differentially expressed after treatment with a drug or compound
Resource: https://clue.io/

Up-regulated or higher (145):
- AASS (aminoadipate-semialdehyde synthase)
- ABCA5 (ATP binding cassette subfamily A member 5)
- ABO (ABO, alpha 1-3-N-acetylgalactosaminyltransferase and alpha 1-3-galactosyltransferase)
- ABRAXAS2 (abraxas 2, BRISC complex subunit)
- ACSBG1 (acyl-CoA synthetase bubblegum family member 1)
- ACTG1 (actin gamma 1)
- ADH5 (alcohol dehydrogenase 5 (class III), chi polypeptide)
- AK2 (adenylate kinase 2)
- AKR1B1 (aldo-keto reductase family 1 member B)
- AMDHD2 (amidohydrolase domain containing 2)
- ANGPTL2 (angiopoietin like 2)
- ANK1 (ankyrin 1)
- ANKRA2 (ankyrin repeat family A member 2)
- ANO10 (anoctamin 10)
- ANP32A (acidic nuclear phosphoprotein 32 family member A)
- AP2S1 (adaptor related protein complex 2 subunit sigma 1)
- APOE (apolipoprotein E)
- APOO (apolipoprotein O)
- ARHGAP25 (Rho GTPase activating protein 25)
- ARHGEF3 (Rho guanine nucleotide exchange factor 3)
- ARID4B (AT-rich interaction domain 4B)
- ARSD (arylsulfatase D)
- ASAP2 (ArfGAP with SH3 domain, ankyrin repeat and PH domain 2)
- ASGR2 (asialoglycoprotein receptor 2)
- ASRGL1 (asparaginase and isoaspartyl peptidase 1)
- ATG9A (autophagy related 9A)
- ATP11A (ATPase phospholipid transporting 11A)
- ATP6V1C1 (ATPase H+ transporting V1 subunit C1)
- AURKA (aurora kinase A)
- BAG4 (BAG cochaperone 4)
- BAP1 (BRCA1 associated deubiquitinase 1)
- BCLAF1 (BCL2 associated transcription factor 1)
- BMP3 (bone morphogenetic protein 3)
- BOP1 (BOP1 ribosomal biogenesis factor)
- C11orf71 (chromosome 11 open reading frame 71)
- C2CD5 (C2 calcium dependent domain containing 5)
- C2orf42 (chromosome 2 open reading frame 42)
- C6orf62 (chromosome 6 open reading frame 62)
- CA4 (carbonic anhydrase 4)
- CACNA1B (calcium voltage-gated channel subunit alpha1 B)
- CACNA1D (calcium voltage-gated channel subunit alpha1 D)
- CACNG4 (calcium voltage-gated channel auxiliary subunit gamma 4)
- CACNG5 (calcium voltage-gated channel auxiliary subunit gamma 5)
- CALM1 (calmodulin 1)
- CCDC59 (coiled-coil domain containing 59)
- CCDC91 (coiled-coil domain containing 91)
- CCHCR1 (coiled-coil alpha-helical rod protein 1)
- CCL18 (C-C motif chemokine ligand 18)
- CCL25 (C-C motif chemokine ligand 25)
- CCR9 (C-C motif chemokine receptor 9)
- CD44 (CD44 molecule (IN blood group))
- CD59 (CD59 molecule (CD59 blood group))
- CDC14B (cell division cycle 14B)
- CDC40 (cell division cycle 40)
- CDC45 (cell division cycle 45)
- CDHR1 (cadherin related family member 1)
- CDK13 (cyclin dependent kinase 13)
- CHMP6 (charged multivesicular body protein 6)
- COPZ2 (coat protein complex I subunit zeta 2)
- COX16 (cytochrome c oxidase assembly factor COX16)
- CRCP (CGRP receptor component)
- CREB3L1 (cAMP responsive element binding protein 3 like 1)
- CRISP1 (cysteine rich secretory protein 1)
- CYSLTR2 (cysteinyl leukotriene receptor 2)
- DDIT4 (DNA damage inducible transcript 4)
- DDX28 (DEAD-box helicase 28)
- DDX31 (DEAD-box helicase 31)
- DERA (deoxyribose-phosphate aldolase)
- DGCR11 (DiGeorge syndrome critical region gene 11)
- DICER1 (dicer 1, ribonuclease III)
- DNAAF2 (dynein axonemal assembly factor 2)
- DNAH6 (dynein axonemal heavy chain 6)
- DSG2 (desmoglein 2)
- DUSP5 (dual specificity phosphatase 5)
- EDEM3 (ER degradation enhancing alpha-mannosidase like protein 3)
- EGFR (epidermal growth factor receptor)
- EHD2 (EH domain containing 2)
- EIF6 (eukaryotic translation initiation factor 6)
- ENPP1 (ectonucleotide pyrophosphatase/phosphodiesterase 1)
- FAM149B1 (family with sequence similarity 149 member B1)
- FGF5 (fibroblast growth factor 5)
- FLOT1 (flotillin 1)
- FN1 (fibronectin 1)
- FOXC2 (forkhead box C2)
- FXYD5 (FXYD domain containing ion transport regulator 5)
- GALNS (galactosamine (N-acetyl)-6-sulfatase)
- GCFC2 (GC-rich sequence DNA-binding factor 2)
- GJB3 (gap junction protein beta 3)
- GLP2R (glucagon like peptide 2 receptor)
- GPR107 (G protein-coupled receptor 107)
- GTF2E2 (general transcription factor IIE subunit 2)
- GTSE1 (G2 and S-phase expressed 1)
- GULP1 (GULP PTB domain containing engulfment adaptor 1)
- HDAC6 (histone deacetylase 6)
- HDC (histidine decarboxylase)
- HEBP1 (heme binding protein 1)
- HEMK1 (HemK methyltransferase 1, mitochondrial release factors N(5)-glutamine)
- HLA-DRA (major histocompatibility complex, class II, DR alpha)
- HLF (HLF transcription factor, PAR bZIP family member)
- HLTF (helicase like transcription factor)
- HNF4G (hepatocyte nuclear factor 4 gamma)
- HOMER2 (homer scaffold protein 2)
- HSD17B11 (hydroxysteroid 17-beta dehydrogenase 11)
- HSF1 (heat shock transcription factor 1)
- HSP90B1 (heat shock protein 90 beta family member 1)
- ICAM3 (intercellular adhesion molecule 3)
- IFNA2 (interferon alpha 2)
- IKBKB (inhibitor of nuclear factor kappa B kinase subunit beta)
- INTS3 (integrator complex subunit 3)
- JPT2 (Jupiter microtubule associated homolog 2)
- KANSL2 (KAT8 regulatory NSL complex subunit 2)
- KIF5C (kinesin family member 5C)
- LAP3 (leucine aminopeptidase 3)
- MNAT1 (MNAT1 component of CDK activating kinase)
- MVB12B (multivesicular body subunit 12B)
- NABP1 (nucleic acid binding protein 1)
- NFATC3 (nuclear factor of activated T cells 3)
- NNT (nicotinamide nucleotide transhydrogenase)
- NRF1 (nuclear respiratory factor 1)
- P4HTM (prolyl 4-hydroxylase, transmembrane)
- PHGDH (phosphoglycerate dehydrogenase)
- PMM2 (phosphomannomutase 2)
- PRCP (prolylcarboxypeptidase)
- PTK2B (protein tyrosine kinase 2 beta)
- PTPRF (protein tyrosine phosphatase receptor type F)
- PWP1 (PWP1 homolog, endonuclein)
- RBM15B (RNA binding motif protein 15B)
- REG1CP (regenerating family member 1 gamma, pseudogene)
- RFC2 (replication factor C subunit 2)
- RHOV (ras homolog family member V)
- SH3BP5 (SH3 domain binding protein 5)
- SKP1 (S-phase kinase associated protein 1)
- SLC19A4P (solute carrier family 19 member 4, pseudogene)
- SMC1A (structural maintenance of chromosomes 1A)
- SORBS3 (sorbin and SH3 domain containing 3)
- SPAG7 (sperm associated antigen 7)
- TCERG1 (transcription elongation regulator 1)
- TM9SF3 (transmembrane 9 superfamily member 3)
- TMEM248 (transmembrane protein 248)
- TOMM70 (translocase of outer mitochondrial membrane 70)
- TRIM13 (tripartite motif containing 13)
- TWF2 (twinfilin actin binding protein 2)
- UBE2C (ubiquitin conjugating enzyme E2 C)
- UBQLN2 (ubiquilin 2)
- VWA7 (von Willebrand factor A domain containing 7)

Down-regulated or lower (47):
- NBR1 (NBR1 autophagy cargo receptor)
- CHEK2 (checkpoint kinase 2)
- ARAP2 (ArfGAP with RhoGAP domain, ankyrin repeat and PH domain 2)
- NPY (neuropeptide Y)
- CYP1A2 (cytochrome P450 family 1 subfamily A member 2)
- CDK17 (cyclin dependent kinase 17)
- SPATA6 (spermatogenesis associated 6)
- APOBEC3A (apolipoprotein B mRNA editing enzyme catalytic subunit 3A)
- ACTR5 (actin related protein 5)
- CHML (CHM like Rab escort protein)
- DNM2 (dynamin 2)
- EYA2 (EYA transcriptional coactivator and phosphatase 2)
- EGFR (epidermal growth factor receptor)
- AJAP1 (adherens junctions associated protein 1)
- STAT5B (signal transducer and activator of transcription 5B)
- TNFAIP8 (TNF alpha induced protein 8)
- ADCY9 (adenylate cyclase 9)
- MAP2K2 (mitogen-activated protein kinase kinase 2)
- ZNF443 (zinc finger protein 443)
- GNG11 (G protein subunit gamma 11)
- NCR3 (natural cytotoxicity triggering receptor 3)
- HROB (homologous recombination factor with OB-fold)
- DTNA (dystrobrevin alpha)
- RPN1 (ribophorin I)
- MEIS3P1 (Meis homeobox 3 pseudogene 1)
- APOBEC3B (apolipoprotein B mRNA editing enzyme catalytic subunit 3B)
- MIIP (migration and invasion inhibitory protein)
- OXCT1 (3-oxoacid CoA-transferase 1)
- SNHG20 (small nucleolar RNA host gene 20)
- SGF29 (SAGA complex associated factor 29)
- MKNK1 (MAPK interacting serine/threonine kinase 1)
- ECEL1 (endothelin converting enzyme like 1)
- CLCNKB (chloride voltage-gated channel Kb)
- TEAD3 (TEA domain transcription factor 3)
- APC2 (APC regulator of Wnt signaling pathway 2)
- DSP (desmoplakin)
- HAVCR1 (hepatitis A virus cellular receptor 1)
- CIB2 (calcium and integrin binding family member 2)
- ELK4 (ETS transcription factor ELK4)
- KDELR2 (KDEL endoplasmic reticulum protein retention receptor 2)
- CHD3 (chromodomain helicase DNA binding protein 3)
- PSMD10 (proteasome 26S subunit, non-ATPase 10)
- CCNC (cyclin C)
- TDRD3 (tudor domain containing 3)
- APOA1 (apolipoprotein A1)
- GPAA1 (glycosylphosphatidylinositol anchor attachment 1)
- MTMR7 (myotubularin related protein 7)
